BRD-K49865102_PD-0325901_BT20_24_h_3.33_um
Homo sapiens, Harmonizome dataset LINCS L1000 CMAP Signatures of Differentially Expressed Genes for Small Molecules

Set type: small molecule perturbation
Association: gene-small molecule associations by differential expression of gene following small molecule perturbation
Measurement: gene expression by L1000 assay

Increased expression (73):
- AZGP1 (alpha-2-glycoprotein 1, zinc-binding)
- LCN2 (lipocalin 2)
- RGS2 (regulator of G protein signaling 2)
- SLC11A2 (solute carrier family 11 member 2)
- S100A8 (S100 calcium binding protein A8)
- VTCN1 (V-set domain containing T cell activation inhibitor 1)
- LEFTY1 (left-right determination factor 1)
- CA12 (carbonic anhydrase 12)
- HLA-DMA (major histocompatibility complex, class II, DM alpha)
- C5AR1 (complement C5a receptor 1)
- AQP3 (aquaporin 3 (Gill blood group))
- DHRS2 (dehydrogenase/reductase 2)
- HMOX1 (heme oxygenase 1)
- DACH1 (dachshund family transcription factor 1)
- SERPINF1 (serpin family F member 1)
- WIPI1 (WD repeat domain, phosphoinositide interacting 1)
- KRT19 (keratin 19)
- SCNN1A (sodium channel epithelial 1 subunit alpha)
- ABAT (4-aminobutyrate aminotransferase)
- RARRES1 (retinoic acid receptor responder 1)
- PCK2 (phosphoenolpyruvate carboxykinase 2, mitochondrial)
- TMEM100 (transmembrane protein 100)
- PRKCD (protein kinase C delta)
- TSC22D3 (TSC22 domain family member 3)
- PDZK1IP1 (PDZK1 interacting protein 1)
- ACSL1 (acyl-CoA synthetase long chain family member 1)
- FYB1 (FYN binding protein 1)
- SLC4A4 (solute carrier family 4 member 4)
- ABHD4 (abhydrolase domain containing 4, N-acyl phospholipase B)
- H2BC5 (H2B clustered histone 5)
- STK38 (serine/threonine kinase 38)
- TNS1 (tensin 1)
- THAP11 (THAP domain containing 11)
- CFB (complement factor B)
- FPR1 (formyl peptide receptor 1)
- PRUNE2 (prune homolog 2 with BCH domain)
- CSTA (cystatin A)
- IKZF1 (IKAROS family zinc finger 1)
- DSP (desmoplakin)
- AGL (amylo-alpha-1,6-glucosidase and 4-alpha-glucanotransferase)
- GPX3 (glutathione peroxidase 3)
- COL1A2 (collagen type I alpha 2 chain)
- SLC16A3 (solute carrier family 16 member 3)
- 1060P11.3
- CD24 (CD24 molecule)
- BCL6 (BCL6 transcription repressor)
- BLNK (B cell linker)
- TLR4 (toll like receptor 4)
- CLIC5 (CLIC family member 5)
- C3 (complement C3)
- LOC100505650
- TMT1A (thiol methyltransferase 1A)
- TNFSF10 (TNF superfamily member 10)
- IGL (immunoglobulin lambda locus)
- IGKC (immunoglobulin kappa constant)
- ZNF331 (zinc finger protein 331)
- GLUL (glutamate-ammonia ligase)
- COL3A1 (collagen type III alpha 1 chain)
- LTF (lactotransferrin)
- APOL1 (apolipoprotein L1)
- ALB (albumin)
- RHOBTB1 (Rho related BTB domain containing 1)
- EMX2 (empty spiracles homeobox 2)
- SELENOP (selenoprotein P)
- TMPRSS4 (transmembrane serine protease 4)
- WIF1 (Wnt inhibitory factor 1)
- POSTN (periostin)
- HSPB8 (heat shock protein family B (small) member 8)
- SELENBP1 (selenium binding protein 1)
- ELF3 (E74 like ETS transcription factor 3)
- PLAAT4 (phospholipase A and acyltransferase 4)
- MX2 (MX dynamin like GTPase 2)
- IDH2 (isocitrate dehydrogenase (NADP(+)) 2)

Decreased expression (66):
IER3, PRDX4, PLK2, CAB39, HPRT1, FLNA, KRT6B, TM4SF1, TBC1D9B, ENO1, JUN, TNFRSF10B, YWHAE, AKR1C1, SPRED2, CSRP1, ANXA3, PON3, DKK3, AKR1C2, TUBB2A, ANO1, DUSP4, PFKP, PMP22,
MALL, CD81, SYNJ2, SFRP1, MAFF, TIMP3, EGR3, HPGD, CDC42, CALML5, PPA1, UPP1, TCF7L2, SUPV3L1, CAVIN1, SFRP4, GALNT7, PHLDA1, OLA1, ACD, ETV1, LYPLA1, PTGER3, F2RL1, CD44,
PHLDA2, GEM, SPRY2, RFC2, NT5E, RANBP1, IER2, CCND1, EGFR, C2CD5, TFAP2B, ITGB5, FOSL1, CAV1, NFIB, AK4
